Organism: Homo sapiens
Source: Enrichr library LINCS L1000 Chem Pert
Set type: genes differentially expressed after treatment with a drug or compound
Resource: https://clue.io/

Up-regulated or higher (18):
- PEG3 (paternally expressed 3)
- NEBL (nebulette)
- PSPH (phosphoserine phosphatase)
- H2AC6 (H2A clustered histone 6)
- RPL37A (ribosomal protein L37a)
- CDKN1C (cyclin dependent kinase inhibitor 1C)
- ACAA1 (acetyl-CoA acyltransferase 1)
- MOXD1 (monooxygenase DBH like 1)
- CREB1 (cAMP responsive element binding protein 1)
- OXTR (oxytocin receptor)
- EFNB2 (ephrin B2)
- JUN (Jun proto-oncogene, AP-1 transcription factor subunit)
- GRAMD2B (GRAM domain containing 2B)
- PEG10 (paternally expressed 10)
- ZW10 (zw10 kinetochore protein)
- TNFSF10 (TNF superfamily member 10)
- SIRT3 (sirtuin 3)
- ID1 (inhibitor of DNA binding 1)

Down-regulated or lower (13):
- ALDH1A2 (aldehyde dehydrogenase 1 family member A2)
- COCH (cochlin)
- CYP1B1 (cytochrome P450 family 1 subfamily B member 1)
- DHRS2 (dehydrogenase/reductase 2)
- EPCAM (epithelial cell adhesion molecule)
- GAL (galanin and GMAP prepropeptide)
- GUSBP3 (GUSB pseudogene 3)
- HOXA10 (homeobox A10)
- NPR3 (natriuretic peptide receptor 3)
- RIN2 (Ras and Rab interactor 2)
- S100A6 (S100 calcium binding protein A6)
- S100A7 (S100 calcium binding protein A7)
- SLC7A7 (solute carrier family 7 member 7)

Set: LJP005 BT20 3H-SB590885-10
